Organism: Homo sapiens
Source: Enrichr library LINCS L1000 Chem Pert
Set type: genes differentially expressed after treatment with a drug or compound
Resource: https://clue.io/

Up-regulated or higher (93):
- EPS15 (epidermal growth factor receptor pathway substrate 15)
- ZWILCH (zwilch kinetochore protein)
- ZNF451 (zinc finger protein 451)
- NUDT7 (nudix hydrolase 7)
- REEP4 (receptor accessory protein 4)
- HNF4A (hepatocyte nuclear factor 4 alpha)
- TRIM13 (tripartite motif containing 13)
- ADRA2B (adrenoceptor alpha 2B)
- EPHB2 (EPH receptor B2)
- DDX4 (DEAD-box helicase 4)
- BTBD2 (BTB domain containing 2)
- RPL18 (ribosomal protein L18)
- ZSWIM1 (zinc finger SWIM-type containing 1)
- NRXN2 (neurexin 2)
- IGFALS (insulin like growth factor binding protein acid labile subunit)
- GNAI2 (G protein subunit alpha i2)
- ARID5B (AT-rich interaction domain 5B)
- BUB1 (BUB1 mitotic checkpoint serine/threonine kinase)
- C11orf71 (chromosome 11 open reading frame 71)
- CXCR4 (C-X-C motif chemokine receptor 4)
- NPRL3 (NPR3 like, GATOR1 complex subunit)
- PHKA1 (phosphorylase kinase regulatory subunit alpha 1)
- CYTH1 (cytohesin 1)
- PPFIBP2 (PPFIB scaffold protein 2)
- TBC1D1 (TBC1 domain family member 1)
- ARFIP1 (ARF interacting protein 1)
- DCAF6 (DDB1 and CUL4 associated factor 6)
- EHD2 (EH domain containing 2)
- WNT7A (Wnt family member 7A)
- RAB5C (RAB5C, member RAS oncogene family)
- TM6SF1 (transmembrane 6 superfamily member 1)
- PKLR (pyruvate kinase L/R)
- SLC5A6 (solute carrier family 5 member 6)
- CCDC144A (coiled-coil domain containing 144A)
- P2RY13 (purinergic receptor P2Y13)
- RPA1 (replication protein A1)
- KRT5 (keratin 5)
- OR10J1 (olfactory receptor family 10 subfamily J member 1)
- LGI1 (leucine rich glioma inactivated 1)
- KBTBD2 (kelch repeat and BTB domain containing 2)
- PYGL (glycogen phosphorylase L)
- LOC100499177
- DBI (diazepam binding inhibitor, acyl-CoA binding protein)
- PPP1R7 (protein phosphatase 1 regulatory subunit 7)
- CEP72 (centrosomal protein 72)
- HS3ST3A1 (heparan sulfate-glucosamine 3-sulfotransferase 3A1)
- SYNE2 (spectrin repeat containing nuclear envelope protein 2)
- SOS2 (SOS Ras/Rho guanine nucleotide exchange factor 2)
- PLS1 (plastin 1)
- HES1 (hes family bHLH transcription factor 1)
- PRAMEF11 (PRAME family member 11)
- HNRNPH2 (heterogeneous nuclear ribonucleoprotein H2)
- GYPA (glycophorin A (MNS blood group))
- IQGAP1 (IQ motif containing GTPase activating protein 1)
- CCKBR (cholecystokinin B receptor)
- ADH5 (alcohol dehydrogenase 5 (class III), chi polypeptide)
- SMYD3 (SET and MYND domain containing 3)
- CYP1A2 (cytochrome P450 family 1 subfamily A member 2)
- CTSE (cathepsin E)
- PSG1 (pregnancy specific beta-1-glycoprotein 1)
- PAGR1 (PAXIP1 associated glutamate rich protein 1)
- KCNK15 (potassium two pore domain channel subfamily K member 15)
- UBQLN2 (ubiquilin 2)
- NPHP4 (nephrocystin 4)
- CCNB2 (cyclin B2)
- RREB1 (ras responsive element binding protein 1)
- ABI2 (abl interactor 2)
- NAXD (NAD(P)HX dehydratase)
- ADRA1A (adrenoceptor alpha 1A)
- APOBEC3B (apolipoprotein B mRNA editing enzyme catalytic subunit 3B)
- IL16 (interleukin 16)
- APOBEC3A (apolipoprotein B mRNA editing enzyme catalytic subunit 3A)
- LAP3 (leucine aminopeptidase 3)
- ALDOB (aldolase, fructose-bisphosphate B)
- PPIA (peptidylprolyl isomerase A)
- IGKC (immunoglobulin kappa constant)
- CCDC59 (coiled-coil domain containing 59)
- WSB2 (WD repeat and SOCS box containing 2)
- FLNA (filamin A)
- UBE3C (ubiquitin protein ligase E3C)
- ETV2 (ETS variant transcription factor 2)
- MOG (myelin oligodendrocyte glycoprotein)
- ZWINT (ZW10 interacting kinetochore protein)
- ATP6V0A1 (ATPase H+ transporting V0 subunit a1)
- EDA2R (ectodysplasin A2 receptor)
- KARS1 (lysyl-tRNA synthetase 1)
- DTNA (dystrobrevin alpha)
- ARID4B (AT-rich interaction domain 4B)
- ADAP1 (ArfGAP with dual PH domains 1)
- MAPKBP1 (mitogen-activated protein kinase binding protein 1)
- PRCP (prolylcarboxypeptidase)
- NPEPL1 (aminopeptidase like 1)
- ASB4 (ankyrin repeat and SOCS box containing 4)

Down-regulated or lower (85):
FDFT1, ATP2C1, EVA1B, BAD, ACRV1, CEACAM5, GABRA4, EEF1E1, CASP10, CARMIL1, NRG1, XBP1, ZPBP, ATP6V0E2, SH3BP5, ESS2, DYNC2LI1, ZYX, ZNF783, ALG8, GOLPH3, HTR3A, PPIC, GOLGA2, CRY2,
ITPR3, ZSCAN16, PPP2R5D, AOX1, ADCK2, AP3S2, PUM2, PPID, CLDN7, PPIB, IDE, ARFGAP1, ZNHIT2, CIB2, GP9, AKR1C1, BBX, ZNF79, GDI2, ZNHIT6, BCL7A, CDKN2D, AP1M2, CDK13, DR1,
TMEM267, CCNF, ZNHIT3, CCDC92, ASAP3, FZR1, ZSCAN12, ZNF93, SYK, NMT1, GYS1, EHMT1, COX7B, ZRSR2, C6orf62, PRKAR1B, PROS1, BTC, CDK6, GP2, ITGBL1, CDK10, DEPDC5, ATRX, ARHGAP35,
GABRP, ZNHIT1, DPY19L2P2, CUL4B, RAC2, ARPP19, ADGRB3, COX7A2, ABHD5, ZZEF1

Gene list: CPC016 A549 6H-clocortolone pivalate-10.0
